Organism: Homo sapiens
Source: Harmonizome dataset Tahoe Therapeutics Tahoe 100M Perturbation Atlas
Set type: drug perturbation
Association: gene-drug perturbation associations by differential expression of gene following drug perturbation
Measurement: gene expression by RNA-seq

Increased expression (100):
NDRG1 ITGA2 PABPC1 ERO1A LAMB3 HSP90B1 VEGFA ELL2 IGFBP3 TSC22D2 CTNNB1 TRIO FTH1 GPRC5A EIF4G2 TXNIP ARRDC3 BHLHE40 SLC2A1 FAM13A TPM3 UBA6 MAL2 DSCAM BNIP3L
SMURF1 SDC4 SEMA3B RBM25 PLOD2 YTHDC1 MSN MAP4K5 ELF3 CTSB CCNL1 APLP2 CD44 ATP2B4 ANKRD28 SLMAP RTN4 DCBLD2 FHIP1A AHNAK SLC2A3 NAMPT MARCHF6 F11R MYO5B
KIAA1217 WDFY3 MT2A MYH9 EIF4A2 EPS8 UBE2E1 RUNX1 MACF1 EZR P4HA1 NR3C1 RASA2 SREK1 UGCG RNF19A PUM1 HSPA8 TFG TMF1 FLNA FAM3C SMAD3 HLA-A DDIT4
EEF1A1 CLIP4 MYO10 KMT2E NCKAP1 SPTBN1 NFKBIZ CLDN4 MCTP2 TJP2 PLEC HLA-B ATP1B1 FNDC3B PCBP2 FLNB OGA USP3 SAMD4A FXR1 RIOK3 EEF2 RNF145 P4HB NPTN

Decreased expression (100):
- TMSB10 (thymosin beta 10)
- HSPA5 (heat shock protein family A (Hsp70) member 5)
- PTMA (prothymosin alpha)
- FTL (ferritin light chain)
- RPLP1 (ribosomal protein lateral stalk subunit P1)
- YWHAZ (tyrosine 3-monooxygenase/tryptophan 5-monooxygenase activation protein zeta)
- GAPDH (glyceraldehyde-3-phosphate dehydrogenase)
- LDHA (lactate dehydrogenase A)
- EXT1 (exostosin glycosyltransferase 1)
- RPS24 (ribosomal protein S24)
- S100A10 (S100 calcium binding protein A10)
- TPT1 (tumor protein, translationally-controlled 1)
- RPL34 (ribosomal protein L34)
- RPL23 (ribosomal protein L23)
- TPM4 (tropomyosin 4)
- VCL (vinculin)
- FBXO32 (F-box protein 32)
- CCND1 (cyclin D1)
- GNAS (GNAS complex locus)
- ZSWIM6 (zinc finger SWIM-type containing 6)
- RPLP0 (ribosomal protein lateral stalk subunit P0)
- PARP14 (poly(ADP-ribose) polymerase family member 14)
- KRT7 (keratin 7)
- EIF1 (eukaryotic translation initiation factor 1)
- RPS23 (ribosomal protein S23)
- LPP (LIM domain containing preferred translocation partner in lipoma)
- S100A6 (S100 calcium binding protein A6)
- FBXO34 (F-box protein 34)
- RPL4 (ribosomal protein L4)
- RPS6 (ribosomal protein S6)
- RPS25 (ribosomal protein S25)
- CALM2 (calmodulin 2)
- RPL32 (ribosomal protein L32)
- HMGA1 (high mobility group AT-hook 1)
- EEF1D (eukaryotic translation elongation factor 1 delta)
- ARF1 (ARF GTPase 1)
- PDLIM5 (PDZ and LIM domain 5)
- ARHGAP20 (Rho GTPase activating protein 20)
- TM4SF1 (transmembrane 4 L six family member 1)
- RPL30 (ribosomal protein L30)
- IFI16 (interferon gamma inducible protein 16)
- RPL19 (ribosomal protein L19)
- VIM (vimentin)
- ARHGAP5 (Rho GTPase activating protein 5)
- CANX (calnexin)
- TKT (transketolase)
- RPS20 (ribosomal protein S20)
- RACK1 (receptor for activated C kinase 1)
- BZW1 (basic leucine zipper and W2 domains 1)
- RPL35A (ribosomal protein L35a)
- IFIH1 (interferon induced with helicase C domain 1)
- COXFA4L3 (cytochrome c oxidase associated subunit FA4L3)
- CEP350 (centrosomal protein 350)
- PALLD (palladin, cytoskeletal associated protein)
- RPL31 (ribosomal protein L31)
- ISG15 (ISG15 ubiquitin like modifier)
- RPS5 (ribosomal protein S5)
- RPS16 (ribosomal protein S16)
- F3 (coagulation factor III, tissue factor)
- UBAP1 (ubiquitin associated protein 1)
- HNRNPU (heterogeneous nuclear ribonucleoprotein U)
- LMO7 (LIM domain 7)
- CD55 (CD55 molecule (Cromer blood group))
- RPS17 (ribosomal protein S17)
- RPL12 (ribosomal protein L12)
- OSBPL3 (oxysterol binding protein like 3)
- RPL27A (ribosomal protein L27a)
- MCU (mitochondrial calcium uniporter)
- EIF2AK2 (eukaryotic translation initiation factor 2 alpha kinase 2)
- CTSD (cathepsin D)
- RPS19 (ribosomal protein S19)
- KRT18 (keratin 18)
- RPL11 (ribosomal protein L11)
- WARS1 (tryptophanyl-tRNA synthetase 1)
- HDLBP (high density lipoprotein binding protein)
- SP100 (SP100 nuclear body protein)
- MAP3K13 (mitogen-activated protein kinase kinase kinase 13)
- RPL15 (ribosomal protein L15)
- FUT8 (fucosyltransferase 8)
- RPS13 (ribosomal protein S13)
- NPC2 (NPC intracellular cholesterol transporter 2)
- ABTB2 (ankyrin repeat and BTB domain containing 2)
- RPL8 (ribosomal protein L8)
- COPB2 (coat protein complex I subunit beta 2)
- EEF1G (eukaryotic translation elongation factor 1 gamma)
- INTS6 (integrator complex subunit 6)
- SCD (stearoyl-CoA desaturase)
- RIGI (RNA sensor RIG-I)
- RPL9 (ribosomal protein L9)
- LAP3 (leucine aminopeptidase 3)
- CDC50A (cell division cycle 50 P4-ATPase accessory subunit A)
- RPL26 (ribosomal protein L26)
- ARHGEF3 (Rho guanine nucleotide exchange factor 3)
- RPL7A (ribosomal protein L7a)
- TAOK1 (TAO kinase 1)
- LIMCH1 (LIM and calponin homology domains 1)
- FNIP1 (folliculin interacting protein 1)
- RPS4X (ribosomal protein S4 X-linked)
- GOLGB1 (golgin B1)
- ASH1L (ASH1 like histone lysine methyltransferase)

Gene list: Furosemide_NCI-H2347
Furosemide perturbation in NCI-H2347 cell line (Tahoe Therapeutics)
